Organism: Rattus norvegicus
Source: Enrichr library DrugMatrix
Set type: genes differentially expressed in rat or human cells and tissues after a compound
Resource: https://ntp.niehs.nih.gov/drugmatrix/

Up-regulated or higher (324):
Abcb6, Abhd8, Abi1, Acaa2, Acadl, Acads, Acadvl, Acsl4, Acsm2, Acss2, Acy1, Acyp1, Adi1, Adora3, Auh, Aif1, Akr1b1, Akt1, Aldh3a2, Anapc2, Anxa1, Anxa5, Apoo, Arf4, Arfgef1,
Arl15, Asic3, Atp5f1d, Atp5mc1, Atp5mc2, Atp5mc3, Baat, Baz1b, Bcap31, Bex3, Bmal1, Bola1, Bsg, Btg2, C1h11orf58, Calm3, Camk2n1, Canx, Cav1, Cbs, Cd74, Cdipt, Cdk5, Cdkn2c, Cdv3l1,
Cela1, Cfl1, Chchd3, Chmp5, Cib1, Clcnka, Cltrn, Clybl, Col4a1, Col4a5, Commd6, Comt, Cops4, Cops6, Cox5a, Cp, Crat, Cryab, Cs, Csrp1, Ctdsp1, Cuta, Cx3cl1, Cxcl12, Cxxc5,
Cyb5b, Cyp2e1, Dcxr, Decr1, Defb1, Depp1, Diaph1, Dlat, Dnajc15, Dnmt1, Dnpep, Dpp4, Dus1l, Dusp7, Eif3h, Eif4a1, Eif5b-ps1, Emc10, Eps8l2, Fahd2a, Fastkd2, Fbln5, Fbxw11, Fbxw5, Fcnb,
Fhl1, Ftcd, Furin, Fxyd2, Gadd45a, Gamt, Gchfr, Gclm, Gdi2, Gem, Ggh, Ghdc, Glb1, Glod5, Gnmt, Gpm6a, Gprc5c, Grpel1, Gsr, Gstp1, Gstt3, Guk1, Haao, Hadh, Hadhb,
Hcfc1r1, Hddc3, Herpud1, Hipk1, Hk1, Hmga2, Hnrnpm, Hp1bp3, Hprt1, Hrg, Igfbp3, Igfbp5, Inhbe, Inmt, Inpp5f, Irf2bpl, Isyna1, Ivns1abp, Kank1, Katnbl1, Kcna2, Khk, Kmo, Lad1, Lage3,
Lamtor2, Ldha, Ldhal1, LOC690109, Lrpap1, Lsm5, Ltbp4, Mal2, Map4k3, Mcee, Mcrip2, Mdh2, Mfn2, Mgat1, Mgst1, Micos10, Mpc1, Mrfap1, Mrpl32, Mrps23, Mrps30, Mrps33, Mrps5, Msmo1, Msrb1,
Mtmr6, Myadm, Myh9, Nat8f3, Naxe, Ndufa3, Ndufa5, Ndufb10, Ndufb11, Ndufb5, Ndufb8, Ndufs7, Ndufv2, Nedd8, Nfe2l2, Nfib, Nherf1, Nlgn2, Nme2, Npc2, Nubp1, Odc1, Osgin1, Pabir1, Pah,
Pbld1, Pcbp1, Pcca, Pccb, Pck1, Pecr, Perp, Phb2, Plbd2, Plin3, Plpp6, Pmp22, Pnpla2, Pnrc1, Ppfia4, Ppfibp1, Ppp1r1a, Ppp1r1b, Ppp2ca, Prp2, Psmb3, Psmb7, Psph, Rab11a, Rab17,
Rab29, Rarres2, Rbbp7, Rbm8a, Rbp1, Ren, Rfk, RGD1565157, Rhcg, Rho, Rhoc, Rnasek, Rnaset2, Rnf128, Rpl10, Rpl12, Rpl23, Rpl39, Rpl6, Rps11, Rps15, Rps19, Rpsa, Rrp7a, S100a4,
Sar1b, Sat2, Scoc, Sctr, Sdcbp, Sdf4, Sdhb, Sec23b, Selenof, Sephs2, Sert1, Shmt2, Skap2, Slain2, Slc22a2, Slc22a7, Slc25a45, Slc29a3, Slc3a1, Slc44a4, Slc45a3, Slc6a8, Smad5, Smim8, Snx3,
Sod1, Spag9, Sparc, Spp1, Spry1, Src, Ssna1, St3gal6, Sypl1, Tacr1, Tagln, Tagln2, Tbca, Tceal9, Tent4b, Tfam, Tff3, Timm8a1, Tle5, Tln1, Tln2, Tmcc2, Tmem150a, Tmem176a, Tmem205,
Tmem223, Tmem256, Tmem50a, Tnc, Tollip, Top1, Tpd52l2, Tpt1, Trim35, Tspan3, Tst, Txn1, Ubald1, Ubl3, Uqcrc2, Usp5, Vamp4, Vegfa, Vps25, Vps51, Wbp2, Wls, Zfp36l1, Zfp469

Down-regulated or lower (276):
Aadat, Acaa1b, Acta2, Adss2, Agxt2, Akr1a1, Aldh6a1, Amacr, Amfr, Anapc5, Anpep, Apoe, Arl2bp, Atp1b1, Atp5f1a, Atp5f1c, Atp5pb, Atp6v0b, Atp6v1a, Atp6v1c1, Avpr2, Azi2, Bach1, Bkgd, Bola3,
Bri3, Btf3, Btf3l4, Bzw1, C5h1orf210, Calb1, Camk1, Ccng1, Cct2, Cd63, Cdc42, Cdo1, Ces1c, Chpt1, Churc1, Cisd1, Clta, Cndp1, Commd8, Cotl1, Cpne3, Cpq, Crtap, Crym, Cstb,
Ctsh, Ctsl, Cul3, Cycs, Cyp4a8, Dao, Ddc, Ddx27, Ddx6, Dmgdh, Dnttip2, Dpp7, Dpys, Dram2, Echs1, Eef1b2, Eef1g, Egf, Eif2s1, Eif2s2, Elmo2, Enpep, Erp29, Espn, Etfb,
Ewsr1, Fam120a, Farsb, Fbh1, Fbp1, Fbxo22, Fbxo9, Fibp, Fkbp1a, Fmo1, Fmo3, Fndc3b, Folr1, G0s2, Gabarap, Gatad1, Gatm, Gclc, Gipc1, Gk, Glul, Gpx3, Gsta2, Gsta3, Gtf2b,
Gucy1b2, Hao2, Hbs1l, Hdac6, Hibadh, Hmgb1, Hnrnpk, Hoga1, Hsbp1, Hsd17b10, Hspa8, Iah1, Id2, Idh3g, Immt, Irak1, Itm2c, Jade1, Klf9, Pnp, Kmt5a, Krt7, Lactb2, Ldhb, LOC103690178,
LOC685548, Lrp2, Luc7l2, Lypla1, Lyz2, Mat2b, Mgat3, Mgp, Mif, Mllt6, Mlycd, Mrpl16, Mrpl28, Mrps16, Mrps18b, Mrps28, Mrps7, Msl2, Mtarc2, Mtch2, Mtpn, Naxd, Ndufb7, Ndufs2, Ndufs6,
Nit1, Nme3, Nnt, Nop10, Nptn, Nrep, Pacc1, Palm2akap2, Park7, Pcbp4, Pdcd6ip, Pdia3, Pdk2, Pfdn5, Pgam1, Pgk1, Pgrmc1, Pitpnb, Pkig, Plau, Plcg1, Plekha1, Plekhb2, Pola2, Ppp1cc,
Ppp1r36, Ppp3ca, Prc1, Prdx1, Prkra, Prxl2b, Psat1, Psma1, Psma6, Psmb10, Psmb4, Psmc5, Psmd2, Psme1, Ptgds, Pth2r, Ptprj, Pts, Pttg1ip, Pxmp2, Pyroxd2, Qki, Ran, Rbm39, Rdh16,
RGD1561181, RGD1563521, RGD1564906, Rheb, Rida, Rin2, Rpl13a, Rpl29, Rpl32, Rpl35a, Rps17, Rps3a, Rps6, Rps7-ps20, Rps8, RT1-Da, Samm50, Sccpdh, Sdhd, Sec31a, Selenoh, Serbp1, Sesn1, Sft2d2, Slc19a1,
Slc22a12, Slc25a10, Slc35b4, Slc4a4, Slc6a18, Slc7a12, Slc7a7, Slco1a1, Slco1a8, Smim7, Snx2, Snx5, Son, Spp2, Srrm2, Srsf11, St6galnac3, Stmn1, Sub1, Sult1c2a, Sumo3, Thada, Timm23, Tmbim6, Tmed10,
Tmed9, Tmem183a, Tmlhe, Tns1, Tomm20, Tuba1b, Tubb4b, Txnip, Ube2z, Ufsp2, Umod, Upb1, Uqcrh, Use1, Uso1, Utp3, Vps29, Wdr13, Xylb, Ybx1, Ywhae, Zc3h7b, Zfand6, Zfp638, Zfp746,
Znrf1

Gene set: Aceclofenac-9 mg/kg in Corn Oil-Rat-Kidney-1d
